Organism: Homo sapiens
Source: Enrichr library LINCS L1000 Chem Pert
Set type: genes differentially expressed after treatment with a drug or compound
Resource: https://clue.io/

Up-regulated or higher (69):
ADCK2 AP3S2 ARHGAP28 ART3 ATP2C1 BCKDHB CDK10 CHCHD7 CLN8 DLD DTNA ECEL1 EIF4E EPS8L2 ERC2 ETHE1 GIT2 GNL3L HAVCR1 IKZF1 ITIH3 LDLR NOL7 NOP14-AS1 NPRL3
NR4A2 NUCB2 PLP1 PLS3 PLSCR2 PLSCR4 PLXDC1 PLXNA1 PLXNB1 PODXL POLR2J POLR3F POP5 PRX PTMA REEP4 RFPL2 RFX1 RHOV RIMS2 RNASEH2A RPL31 SERPINB13 SERPINB3 SLC22A1
SLC29A1 SLC30A10 SLC38A6 SLC38A7 SLC3A2 SNAPC3 SOD2 SPINK2 SPPL2B SQLE SRC SRGN SRPK3 SSTR3 TJAP1 ZKSCAN5 ZNF821 ZNF862 ZNF91

Down-regulated or lower (115):
DGCR6L, APOC4, HARS1, DSCR4, CCL5, RBM15B, CAV1, RRN3, ST3GAL6, EHMT1, AFF1, OGT, JADE2, BRCA2, FRZB, RAB27A, PMPCA, DPYD, BCL10, PLEKHJ1, IMPDH1, ACOX1, BSPRY, CHRNB1, CAMK2B,
TBC1D1, PNLIPRP2, NPBWR2, DBP, ADAM17, DDX27, DLEC1, PIN1, CPS1, ATG3, H2AC11, RARB, PRB1, ERLIN1, CGREF1, KCND3, FOXG1, COPS8, RFC2, CAPRIN1, HDC, SUGCT, GALK1, ITGB3, TEAD3,
MNAT1, GYS1, ASB8, RSRP1, ZNF148, LAMA3, WDR83OS, DMP1, NTRK2, CAV2, CPLANE1, HMBS, CERS4, IKBKB, FMO2, MICALL1, ACAN, HMOX2, ASGR2, SMC3, NFE2L2, PGGT1B, KLK13, ZNHIT2, ARPC4,
COPS7B, DAPK1, RADX, CCDC81, CDHR1, NR2F6, DYRK2, CCDC106, BIRC2, RHEB, COPZ1, PCLAF, ZMIZ1, ACAP1, CPS1-IT1, PMP22, KAT6A, EPS8, APOOL, FSTL3, FUBP1, ASIC2, C3, ADCY2, TAF4,
USP1, ASPHD1, RBM6, NUP133, CHRNG, CAPN10, ALX3, PROM1, ASB4, IKBKE, ZNF768, CTTN, CACNB1, ADSL, BCKDK

Set: CPC017 SKB 24H-m-3m3fbs-10.0
